BRD-K83354763_NF-kB Activation Inhibitor II, JSH-23_HA1E_6.0_h_6.0_um
Homo sapiens, Harmonizome dataset LINCS L1000 CMAP Signatures of Differentially Expressed Genes for Small Molecules

Set type: small molecule perturbation
Association: gene-small molecule associations by differential expression of gene following small molecule perturbation
Measurement: gene expression by L1000 assay

Increased expression (17):
- 1060P11.3
- BBOX1 (gamma-butyrobetaine hydroxylase 1)
- CLDN10 (claudin 10)
- GPM6B (glycoprotein M6B)
- HMOX1 (heme oxygenase 1)
- HSPA6 (heat shock protein family A (Hsp70) member 6)
- HSPH1 (heat shock protein family H (Hsp110) member 1)
- IMPA2 (inositol monophosphatase 2)
- ME1 (malic enzyme 1)
- PDGFRA (platelet derived growth factor receptor alpha)
- PELI1 (pellino E3 ubiquitin protein ligase 1)
- SELENBP1 (selenium binding protein 1)
- SLC2A3 (solute carrier family 2 member 3)
- SLC7A7 (solute carrier family 7 member 7)
- TBXA2R (thromboxane A2 receptor)
- TRIM2 (tripartite motif containing 2)
- WFDC1 (WAP four-disulfide core domain 1)

Decreased expression (15):
FABP4, SCD, STK39, ELK3, SQLE, POU2AF1, UGCG, ALCAM, BIK, CD24, AMIGO2, TIPARP, ZMIZ1, KLF10, SIK1
